Gene list: CPC012 HA1E 6H-BRD-K72615639-10.0
Species: Homo sapiens
Database: Enrichr library LINCS L1000 Chem Pert
Set type: genes differentially expressed after treatment with a drug or compound
Resource: https://clue.io/

Up-regulated or higher (61):
- C5 (complement C5)
- PLP1 (proteolipid protein 1)
- CEP104 (centrosomal protein 104)
- EPB41L1 (erythrocyte membrane protein band 4.1 like 1)
- RPL31 (ribosomal protein L31)
- SLC22A1 (solute carrier family 22 member 1)
- SLC38A7 (solute carrier family 38 member 7)
- BIRC2 (baculoviral IAP repeat containing 2)
- RNASEH2A (ribonuclease H2 subunit A)
- SIRT3 (sirtuin 3)
- SNAPC3 (small nuclear RNA activating complex polypeptide 3)
- TANK (TRAF family member associated NFKB activator)
- CASC3 (CASC3 exon junction complex subunit)
- ADH5 (alcohol dehydrogenase 5 (class III), chi polypeptide)
- FLJ42627 (uncharacterized LOC645644)
- POLR3F (RNA polymerase III subunit F)
- GRN (granulin precursor)
- PLOD2 (procollagen-lysine,2-oxoglutarate 5-dioxygenase 2)
- ANO10 (anoctamin 10)
- PLS3 (plastin 3)
- ERC2 (ELKS/RAB6-interacting/CAST family member 2)
- WASHC3 (WASH complex subunit 3)
- ATP6V0E1 (ATPase H+ transporting V0 subunit e1)
- PODXL (podocalyxin like)
- HTR3A (5-hydroxytryptamine receptor 3A)
- IGHM (immunoglobulin heavy constant mu)
- ARHGAP22 (Rho GTPase activating protein 22)
- FBLN2 (fibulin 2)
- SQLE (squalene epoxidase)
- PAX4 (paired box 4)
- DCAF11 (DDB1 and CUL4 associated factor 11)
- RAD50 (RAD50 double strand break repair protein)
- CEP76 (centrosomal protein 76)
- SSTR3 (somatostatin receptor 3)
- GADD45B (growth arrest and DNA damage inducible beta)
- SLC38A6 (solute carrier family 38 member 6)
- PLXNA1 (plexin A1)
- COLGALT2 (collagen beta(1-O)galactosyltransferase 2)
- PLCE1 (phospholipase C epsilon 1)
- UBE2C (ubiquitin conjugating enzyme E2 C)
- SPPL2B (signal peptide peptidase like 2B)
- ERAL1 (Era like 12S mitochondrial rRNA chaperone 1)
- SLC30A10 (solute carrier family 30 member 10)
- C2CD3 (C2 domain containing 3 centriole elongation regulator)
- BRAP (BRCA1 associated protein)
- XK (X-linked Kx blood group antigen, Kell and VPS13A binding protein)
- CRY2 (cryptochrome circadian regulator 2)
- SLC29A1 (solute carrier family 29 member 1 (Augustine blood group))
- NKAPD1 (NKAP domain containing 1)
- TLCD3A (TLC domain containing 3A)
- PLXDC1 (plexin domain containing 1)
- AAK1 (AP2 associated kinase 1)
- PDK3 (pyruvate dehydrogenase kinase 3)
- DCK (deoxycytidine kinase)
- GABRA6 (gamma-aminobutyric acid type A receptor subunit alpha6)
- RFX1 (regulatory factor X1)
- TCP11L1 (t-complex 11 like 1)
- GTF2H3 (general transcription factor IIH subunit 3)
- APC2 (APC regulator of Wnt signaling pathway 2)
- CPD (carboxypeptidase D)
- ADCY2 (adenylate cyclase 2)

Down-regulated or lower (42):
- GATA3 (GATA binding protein 3)
- ZNF83 (zinc finger protein 83)
- MELK (maternal embryonic leucine zipper kinase)
- SKIC2 (SKI2 subunit of superkiller complex)
- CCDC25 (coiled-coil domain containing 25)
- CRHR1 (corticotropin releasing hormone receptor 1)
- ZNHIT2 (zinc finger HIT-type containing 2)
- EID1 (EP300 interacting inhibitor of differentiation 1)
- TRIM3 (tripartite motif containing 3)
- FBN1 (fibrillin 1)
- FPGS (folylpolyglutamate synthase)
- AICDA (activation induced cytidine deaminase)
- DAXX (death domain associated protein)
- ZNF783 (zinc finger protein 783)
- ZNHIT6 (zinc finger HIT-type containing 6)
- RECK (reversion inducing cysteine rich protein with kazal motifs)
- CILP (cartilage intermediate layer protein)
- BET1 (Bet1 golgi vesicular membrane trafficking protein)
- ZNF821 (zinc finger protein 821)
- ZNF79 (zinc finger protein 79)
- GPRASP3 (G protein-coupled receptor associated sorting protein family member 3)
- FFAR2 (free fatty acid receptor 2)
- GRM1 (glutamate metabotropic receptor 1)
- DPT (dermatopontin)
- ADAMTS2 (ADAM metallopeptidase with thrombospondin type 1 motif 2)
- TWF2 (twinfilin actin binding protein 2)
- EPHA4 (EPH receptor A4)
- RPN1 (ribophorin I)
- ACTB (actin beta)
- TP53BP1 (tumor protein p53 binding protein 1)
- GYG2 (glycogenin 2)
- HSPH1 (heat shock protein family H (Hsp110) member 1)
- ACSL3 (acyl-CoA synthetase long chain family member 3)
- BTD (biotinidase)
- CCL18 (C-C motif chemokine ligand 18)
- ZNF862 (zinc finger protein 862)
- ZNHIT3 (zinc finger HIT-type containing 3)
- DUSP22 (dual specificity phosphatase 22)
- LHX1 (LIM homeobox 1)
- PPWD1 (peptidylprolyl isomerase domain and WD repeat containing 1)
- CETN3 (centrin 3)
- MAPKAPK2 (MAPK activated protein kinase 2)
